Organism: Homo sapiens
Source: Enrichr library HDSigDB Human 2021
Set type: gene signatures collected for Huntington's disease research
Resource: https://www.hdinhd.org/

Genes (1142):
ZGPAT, PHLDB1, LRRC1, SUSD3, CNOT12, DENND2C, CMTM8, NCR3, UPK1A, REEP5, GAMT, RAP1GAP, SV2A, TAF1D, WNT10A, LIG1, NDFIP2, HAGH, RWDD2A, TMEM175, RNFT2, EML2, HDAC3, MYOM1, H4C1,
DNAAF11, AXIN2, REXO5, SEPTIN3, CNN2, MORC4, IL23A, AKAP17A, CDKN1C, LZTR1, PLAC8, FAM43A, RHBDD2, H4C3, TSEN54, TMEM169, PLCD1, PLEKHF1, APBA3, SP140L, SP140, NIPSNAP1, SPRY1, IER5, FCER2,
VWF, WASH3P, KIR2DL5A, TTC21A, ATL1, CNN3, KLRC4-KLRK1, PRRT1, PIEZO1, SMARCD3, CHD9, TRIB3, ZNF518B, TRPT1, MRI1, ANO8, CYP4F22, TBC1D10C, TTC13, BTN2A3P, OCEL1, WNT10B, PRR14, NOS3, STING1,
CTNNAL1, RPL8, KHNYN, WRAP73, MRPL43, CPLX1, KIR2DS4, ZNF213, LRRC28, SEMA4F, SLC43A1, PAXX, SMAGP, KRT18, CXCR6, FLT4, MYADM, H4C8, H4C16, FOXP4, POPDC2, SARM1, KLRK1, PRRT3, EPHB6,
CLEC5A, ZBTB16, MRPL55, JAML, SHISA2, GBP1, TENT5C, GNG8, CCND2, DOCK3, CPSF4, FAM241B, GLS, POLB, TPTEP2-CSNK1E, CSAD, ACYP1, BIRC3, DLK2, WDR97, ACP6, NDRG3, ZMYND19, DOK4, EPHA1,
PPM1J, F5, OVGP1, RDH16, XYLT2, LMBR1L, UCKL1, CD200R1L, DLL1, PPIL3, MT1X, LZTS3, ROBO3, PAM, NLRP1, GPX3, NSMCE1, PFKP, H3C13, CALY, LTBP4, ADAMTS4, GAL3ST4, ATG16L2, LRRC20,
CLDND2, SIX5, SNRNP70, KRI1, ABTB1, KIFC2, FAM181B, CEL, CD244, KIR2DP1, FOXC1, MAPRE3, BSDC1, RNF19A, BEX3, CXADR, PRKAA1, GCHFR, SNURF, MEX3B, FAM234A, ARHGAP33, RAB11FIP5, HEYL, KCNH3,
RDH13, TAF1C, CCND1, JARID2, SRRM2, TRAF3IP3, CKB, ZNF250, MRPS21, PLEKHA8P1, MIER1, IL18R1, TMUB1, BICDL1, TRIM46, DNAH1, SLC20A2, TRIM69, KLRG1, TMOD4, RRAS, HAPLN4, ARID3B, FHIP2B, REEP6,
RASSF7, RIMS3, CGN, DMAC1, DCXR, GABBR1, MAP3K6, FAHD2B, SOX12, FAM193B, SCMH1, PTPN7, SH2D2A, EFNA1, ELAPOR2, MPZL1, A4GALT, NLRP2, COL6A3, RECK, ORMDL1, QPCT, TKFC, DNM1, TRABD,
REM2, NRDE2, YJEFN3, WFS1, MDC1, CNPY4, ACACB, POU2F1, CRIP1, KATNAL1, CRIP2, PAFAH1B3, SSBP3, POMC, FCSK, PLEKHA5, KIR3DL3, HEXD, NME3, ASPRV1, RAB24, MXRA7, ATP6V0E2, ASNS, SAMD14,
H1-2, DAPK2, WASH2P, ALS2CL, PGAP2, SPSB2, CAVIN1, MYO18A, PHF13, NECTIN3, DGKA, LTB4R, JSRP1, TBL1X, TPST1, WDR59, ALPK2, ATXN7L2, SMAD3, GALR2, MACROD1, FADS3, FLYWCH1, H4C15, MGP,
MYH10, ACADVL, TSPYL2, SLC2A3, PCGF2, HOXB7, PRKCH, MST1L, ITGB1BP2, SEC31B, THEM6, FXYD5, LY9, WDR33, H4C6, POMGNT2, TSHZ2, SPARC, DPM3, VAMP1, RAB3IP, DCHS1, ZFP14, EML3, ST8SIA1,
ITGA3, PRSS16, GPAT3, H4C9, CDCA7L, ADM2, FBXO32, MESP1, SGCE, CD96, FAM184A, HSD17B6, CORO6, MICB, ARMCX2, GSTM3, ZNF526, KCTD21, PMEL, MPZL2, TRAF1, IL18RAP, SZT2, SORT1, H4C11,
NFE2, CDKN2C, MYL6B, MCEMP1, COQ3, HIP1R, BRICD5, F2RL1, PGGHG, RPL37, TJP3, MLLT6, NR3C1, NDRG2, HOOK2, EMD, CD6, KANK3, ZFP90, ASB6, FBXL16, SPSB3, BTN2A1, FOXA3, NUDT10,
GATA3, PIDD1, PLXNB1, SNRPN, SPSB1, MAMDC4, FANCE, COL1A1, HDHD3, TSPAN7, NTN5, SAPCD2, TCEA3, CMTM4, DENND3, F12, EFHD1, CDH23, CCDC136, NRM, RBM17, DGAT1, CARD19, EEF1A2, P4HA2,
LRIG1, ECRG4, MMRN1, VPS13D, LPIN1, BCAT2, TMEM44, ODAD3, WBP1, PRPF3, AMOT, RNASE2, PPP1R35, COL7A1, NLGN2, KMT5C, PPP1R13B, UBE2L3, NLRP7, AHDC1, ICAM2, OTUB2, WDR54, MLLT11, LZTS1,
ICAM4, ITGB7, PFN2, MECP2, TPM2, CBX2, SYTL3, TUBB3, ABLIM1, PDE5A, CCNB1IP1, ZSCAN18, PTK2, MCM7, DNAJB2, CDC42EP4, GTF2IRD1, HEMK1, CAPN11, CSRNP2, MST1, PCSK5, PPP2R3B, E4F1, ZNF836,
TMEM106C, HCN3, COL6A1, IFT140, SYP, SH3BGRL2, CST6, MTAP, ANKDD1A, MYO1G, ITPR3, MAPK8IP3, LRRC56, HAX1, NPHP3, CLDN7, MIB2, ZNF219, CEP95, SEPTIN6, YPEL4, KAT6A, KLHL22, B4GALT4, RNF24,
GPRASP2, KIR3DL1, B4GALT3, PDZD7, WNT1, XPC, ATF7IP2, KLHDC1, MAP4K2, ANKRD6, PTTG3P, KCTD17, PTTG2, HABP4, ANKRD55, MICA, SLC25A37, FNDC11, FGF9, MUC1, FILIP1L, NMRK1, WASHC1, ZFAND2B, HCFC1R1,
HPCAL4, PTCH1, STAMBPL1, CAPN3, GLS2, WASH4P, FAHD2A, PMCHL2, ZNF821, KIR2DS5, H4C5, TXLNB, SLC25A34, H3C15, MAP4K1, H4C13, ARMCX4, PMCHL1, SKAP1, MBD6, CARD10, DIXDC1, CTLA4, FHOD1, RITA1,
PNP, ID2, GZMA, TSPAN9, CROCC, ZNF541, FYCO1, NRGN, PROS1, PGAP3, WDCP, VAMP5, SYT11, RBM33, COL6A2, MYO1A, NSUN5P2, LRCH4, NAPB, ZNF827, CES4A, ZDHHC11, SOX8, NRTN, TUFT1,
KIR2DS3, EPM2AIP1, AK1, TNK2, PNMA2, COLQ, TCEAL9, CSNK1E, PLEKHG2, C1RL, KLHL3, RPS23, PTP4A3, CNFN, SIPA1L1, SLC44A1, IL11RA, PTH2, BTBD2, ITK, MPP2, TEX14, PARD6A, ABHD8, SELENOM,
ANG, SGSM2, ADCK5, BCL11B, H2BC5, PMCH, GNL1, FAM50B, SLC22A17, TUBG2, C1QTNF6, ZFP82, PDE9A, ARMCX5-GPRASP2, CRYGS, ZHX3, MYH3, KAT8, NT5DC2, AQP3, APOA1, PHF19, CAMLG, CDK6, SLC29A1,
TBL1Y, SLC33A2, SERPINE2, PNPLA7, ATP2A3, NIPAL3, PRG2, ASPHD2, NDC80, TNNT1, DDIT4, ENO2, NUP210, UBAC2, TIMM22, STX1A, SYNGR1, JAG2, POFUT2, ISYNA1, IZUMO4, EPHX2, AKNA, MT2A, CALM2,
AP4B1, PRP4K, H4C14, CSNK1G2, NRBP2, SPINK2, CD2, KIR3DS1, EZR, HTRA1, GARRE1, RABAC1, FAM171A1, FARP2, GPR171, SCARF2, HNRNPDL, BAIAP2L1, DIDO1, MAN2A2, ZNF775, RELL2, CBR3, ZDHHC19, RSRP1,
ZFP2, ACTN4, DHRS11, KIR2DL4, SNRNP200, PRKCZ, MYPOP, ZNF746, LRP5, KIR2DS1, GOLGA7B, SMDT1, ARL4A, ATP6V1E2, PCOLCE, MFGE8, FBLN5, DGCR6L, TRIM7, PLA2G4B, H4C4, MUTYH, NDE1, GSPT2, RASAL1,
CHST12, P2RX1, SPON1, DHDH, ITGA5, CDC42EP5, FGF11, ZNF580, LYPD3, AK3, EPOR, JAKMIP3, LTC4S, EPB41L5, PWWP3A, CCR7, CTC1, DBN1, FBXL14, DUSP14, SERPINI1, BCORL1, N4BP2L2, ZNF267, PRC1,
CAPRIN2, SLC25A23, AP1G2, ZDHHC11B, CCDC106, SPEG, SUSD4, PPP1R16B, CFAP410, RAD9A, PTTG1, TMEM145, CPNE1, AIG1, DECR2, KIR2DL1, UNC45A, CAPN5, NME4, EFEMP2, CRAT, TCFL5, MPZ, KIR2DL3, COL9A2,
DHRS13, WASH6P, ANGPTL6, STRADA, FAAH, GTF2B, KRT2, GFOD2, ZNF609, SPEF2, FYN, GRIN3B, FAM117B, XPNPEP2, BSPRY, LCAT, SLC35D4, WDR6, ECHDC2, KRT72, IL3RA, P3H3, KIR2DS2, TRIP10, IRF3,
CLDN12, L2HGDH, PPFIA3, MRGBP, CRELD1, SH2D1A, AKAP8L, MICAL1, H3C14, H4C2, PRR7, NMB, PRRT2, ARAP3, PFKM, GCAT, EPN2, TRMU, CLK1, ELANE, ALDOC, SH2D3C, RUSF1, EFNA4, STARD5,
DYRK3, OTUD5, SPG7, KIAA0040, ZMIZ2, HSPA2, MTURN, RNF144A, MAD2L2, CCDC66, OLR1, BAIAP2L2, BCL6, ATP2B4, LIN7B, EIF4G3, BAIAP3, FCHO1, MARCKSL1, SMPDL3B, ZDHHC9, SLC29A2, MTMR11, TMEM243, TRPC1,
KMT2B, PIGX, BMERB1, PDZD4, APBB3, SLC44A2, AKAP17BP, NTNG2, DDX24, VIPR1, LRRC14, CXCR1, MYOM2, ACTA2, ZBTB21, LGALS4, H2AZ1, PCED1A, BRAT1, CBX4, ADCY4, DAGLB, SIRPG, MAN2C1, TTC39C,
GFI1, RPS6KA1, RINL, RASGEF1A, UBQLNL, DGKD, TMEM59L, TUT1, CDC50B, PARP2, PLEK2, CTIF, CLEC12A, MYO1D, ICOS, ANXA2R, ITM2C, PAQR8, JMJD7-PLA2G4B, SMAP1, HSF4, EEF1D, SNX20, PRKAB2, BORCS6,
LPCAT4, SIRPB1, GPD1L, CLHC1, H2AJ, PLAAT3, ADAMTSL5, FOXD1, TUBB4A, CUBN, KCND1, CLYBL, TM7SF2, NKD2, VCL, WDR27, LAMTOR4, SSH3, POMT1, ACRBP, MAMLD1, ATP23, BTN2A2, RADX, LAMA5,
TP53I13, TMEM9, ADAM15, MAPK3, NCKAP1, PLXNA3, NSMF, STMN3, TKTL1, CLIP3, ZAP70, CDC7, TMEM140, NOXA1, FBXO2, ADAMTS6, NPAS1, CRY2, TMEM45B, PCNX2, RALA, FGFRL1, KISS1R, GBP2, ENO3,
PSRC1, BCL9, LAPTM4B, CD5, SLC30A7, PAN2, MUC20, ADHFE1, CD7, PLXDC1, HMGCL, PKN3, STAT4, CEP68, P3H4, THRA, ILF3, SUCNR1, FAN1, FAM216A, L3MBTL3, TECR, PRDM8, CENATAC, GNA11,
TMEM141, CASZ1, TBCD, MAGED1, NEIL1, ZP3, ZBTB48, ARHGAP32, RCOR3, TYK2, SLC16A11, RGL2, ZNF365, SIT1, PILRB, PTOV1, DOCK9, CNTNAP1, ASAP3, DEF8, ANKZF1, TUT4, ZNF607, BET1L, ABCB1,
DPEP3, GRK5, GAK, HECW2, RALGPS1, H4C12, CD70, FZD3, TMEM71, ROGDI, CBX7, CA11, FOXO4, SYNGR3, ZNF692, GDPD5, RNF216, FAM3A, NABP1, L1CAM, FXYD2, ABCA7, PATJ, FHL1, ULK1,
CYFIP2, ITPKB, ZNF841, KIR3DL2, CACNA1F, PPP1R12C, RHOC, RNASE3, RPL13, CAMK2N1, TMEM50B, RPS6KA5, LRG1, CPT1B, IQGAP3, FOXD2, MAST4, HDDC3, ADGRL1, COX19, MAOA, ITGA2B, FRMD6, ASIC3, KIR3DP1,
RDH5, VPS9D1, SLC2A14, CEP70, RGS11, COQ10A, TAFA1, CDC37, CAPN12, SYNE4, TRIB2, RAPGEF3, TRNP1, CCDC14, EVL, PCSK1N, ADRB2, TMEM14A, AP3M2, CR2, SNAI3, GPR18, FEZ1, TMCC2, DHRS1,
RNASE4, FBXO44, RIMKLB, CDK9, CDK5RAP3, PHLPP2, P3H1, INPP4B, FXYD7, KIR2DL5B, MVD, DNAJC12, UBE2L5, IL24, PLEKHA8, KLF12, PIAS3, CDCP1, FSD1, TBC1D20, ACCS, ARL3, TELO2, CFAP70, POLE,
TTC3, CTRC, PSTPIP1, ELAPOR1, CEP85, FGD3, PLEKHB1, GDPD3, STPG1, ABLIM2, MT3, METRN, IRF6, TOP3B, COL18A1, RAB33A, PLEKHH2, AKAP7, YBEY, PPP1R13L, RNF113A, CYTH4, CPT1C, IL16, TNNC1,
DTX3, NLRP12, TEF, GSTO2, YPEL3, SCNN1A, STARD10, TCEA2, FDXR, STAG3, DGCR6, RTN2, ADARB1, NOSIP, PLCG1, CD200R1, CTSF, SRRT, PPP4R4, EXTL2, YAF2, NAA10, LLGL1, SYTL2, GBP3,
SLC26A6, TLCD3B, RNF157, FBXL15, POU4F1, ZMYND10, SALL2, KIR2DL2, ZBTB5, NCKIPSD, FXYD1, AMT, FLOT1, CCR9, IRF1, PASK, NT5C3B, TEAD2, RFX2, TMEM74B, ADGRA2, NKTR, KIAA0513, SIRT4, PLEKHG4,
ARL2, NPDC1, NR2F6, ICA1, SH3BP4, CYP2R1, SEPTIN4, TNFSF4, SLC41A3, PPM1N, KANSL3, SMC1A, CLDN15, NUDT11, RIC3, ERP27, NSUN5, POLD4, PODXL2, METTL17, SECISBP2, GPC2, YPEL1, ICAM5, PRKCQ,
YTHDC1, HSD17B8, GSE1, GNRH1, CENPV, CDRT4, H1-10, ABCA3, DNHD1, BNIPL, NT5M, RPL39L, ELOVL4, RING1, PRXL2A, MAP3K12, HLA-DOA

Gene set: Genes Up-Regulated In Genes Changed In HDACi 4B Treated Vs Untreated Friedreich Ataxia Carrier Blood Cells GSE30933
Study: GSE30933
